# HD Markers In Human Motor Cortex (HG-U133A) E-AFMX-6

Organism: Homo sapiens
Source: Enrichr library HDSigDB Human 2021
Set type: gene signatures collected for Huntington's disease research
Resource: https://www.hdinhd.org/

Genes (68):
RXFP1 CLIP3 PRDM16 SYTL4 CYBRD1 GSK3B FBXL16 IRAG1 REPS2 AQP4 DIRAS1 BPNT2 LIFR GJB6 IGDCC4 ANAPC16 MKX GABRG1 TGFB2 ANKRD29 YAP1 PDE1A CDC50A ERICH3 NHSL1
RFX4 ARHGEF26 PDK4 UFM1 BRMS1L MKKS SMAD5 CAB39 ACSS3 ZNRF3 NDUFA10 GNA13 SOX2 STON2 VTA1 SLC14A1 DTNA ACTB SLC7A2 IL17RD SCOC ARL8B OXR1 LIX1 GPCPD1
NGEF NLK ETNK1 GFM2 LMBR1 ENSA VXN ARFGEF3 KCNQ5 PPTC7 JAM3 PAX6 GLIS3 SLC60A1 ZIC2 BMPR1B PAPLN HSPA8

Study: E-AFMX-6
